Organism: Mus musculus
Source: Enrichr library RummaGEO DrugPerturbations 2025
Set type: genes differentially expressed after treatment with a drug or compound
Resource: https://rummageo.com/

Up-regulated or higher (83):
Sfrp1, Cd84, Rrbp1, Fndc3b, Pik3cg, Nid1, Rnd3, Tgfbr1, Dhx9, Fn1, Lamc2, Tgfbi, Socs3, Emilin1, C1qb, Malt1, Cers6, Peak1, Dnm1l, Pkm, Pdpn, Spp1, Ufm1, Sgpl1, Anxa3,
Ssr3, Slc33a1, Atp6v0d2, Tmx3, Fbn1, Myof, Mmp14, Ext1, Col6a2, Sh3pxd2b, Lims1, Tnpo1, Mef2a, Col4a1, Qki, Hdlbp, Mmp19, Asah1, Bmper, Tnc, Dab2, Susd6, Cald1, Pik3c2a, Dennd4a,
Nt5e, Zmiz1, Havcr2, Gcnt1, Jchain, Mbnl2, Mtmr10, Pdgfra, C5ar1, B3gnt3, Caprin1, Fndc3a, Tlr3, Capza2, Adam9, Loxl1, Fgf2, Col4a2, Wdr26, Garre1, Sec24d, S1pr3, Golt1b, Abce1, Cd200r1,
Plek, Copb1, Exoc5, Itgam, Picalm, Sparc, Lgmn, Cxcl13

Down-regulated or lower (104):
Acsl1, Acss2, Adam22, Adam33, Adgb, Ankfn1, Ascc2, Atp2b2, Atp7b, Ccdc13, Ccdc146, Ccdc157, Ccdc170, Ccdc187, Cep126, Cep70, Cfap100, Cfap251, Cfap92, Clip2, Cracr2b, Csad, Dapk2, Dixdc1, Dnah5,
Dnah6, Dync2h1, Enah, Endog, Eno4, Entpd5, Esyt3, Fam131a, Fam13a, Fam184a, Fam47e, Fbf1, Foxn4, Gfy, Gramd2a, Hmcn2, Hydin, Itprid1, Izumo4, KIAA1217, Kif27, Kif6, Kndc1, Lrrc23, Lrriq1,
Lurap1, Map7, Mapk15, Mecom, Megf6, Mgat3, Mib2, Mtcl1, Mtus1, Mtus2, Myb, Mycl, Myo5c, Myom1, Ngef, Olfml2a, Osbpl10, Osbpl6, Patj, Pir, Pitpnm3, Plxnb1, Ppp1r9a, Prob1, Ptpn13,
Rarb, Rfx2, Rnf186, Rp1, Saxo6, Sema4f, Shank2, Slc16a11, Slc4a5, Sned1, Snrpa, Sord, Sox6, Spag6, Stk36, Strbp, Syne1, Syne2, Tacc2, Tbc1d30, Tef, Thbs3, Tjp3, Trp73, Trpm4,
Txlng, Unc79, Ushbp1, Wdr19

Gene list: GSE154074 5 V 4 BLEOMYCIN MOUSE
Study: GSE154074
